# Increased/decreased drug resistance in HAP-1, Rapamycin 1.5 nM

Organism: Homo sapiens
Source: BioGRID ORCS
Library: CRISPRn (Hundley, 2021) (CRISPRn, knockout, Cas9)
Format: Pool, positive and negative selection
Genes scored: 697
Analysis: Log2 Fold Change (L2FC)
Hit criterion: Score.1 (Log2FC) <= -0.3 AND Score.2 (p-Value) <= 0.01 OR Score.1 (Log2FC) >= 0.3 AND Score.2 (p-Value) <= 0.01
Study: Hundley FV (2021), PMID 33539788

The authors screened for human ubiquitin pathway genes, including 629 E3 ubiquitin ligases and 56 deubiquitinating enzymes (DUBs), whose knockout led to increased resistance to the specified drug (positive log2fc) or increased sensitivity to the drug (negative log2fc).|Biological process: Signaling

Hits (1):
- RNF7 (ring finger protein 7): Log2FC 0.3

Cells: HAP-1 (Chronic Myelogenous Leukemia Cell Line)
Setup: Drug Exposure, 8 Days, Rapamycin 1.5 nM
Phenotype: response to chemicals
